CPC019 VCAP 6H-BRD-K67870070-10.0
Homo sapiens, Enrichr library LINCS L1000 Chem Pert

Set type: genes differentially expressed after treatment with a drug or compound
Resource: https://clue.io/

Up-regulated or higher (39):
ACTB ADGRB1 AFF1 AKT3 AMZ2 ASIC2 BAHD1 BATF CA12 CACYBP CALML4 CASP10 CBFA2T2 CCHCR1 CCL17 DAXX DDX18 DICER1 DPM3 DSG2 FAM184A FRMPD1 FUT9 GPATCH8 HBS1L
HDLBP HLA-DMA HSD17B12 HSPH1 IGHM LYRM1 MALT1 MELK MYDGF MYLK NAXD NOTCH1 RAD51C RANBP9

Down-regulated or lower (36):
ERBIN, STAMBP, TAFAZZIN, ARMC9, CLCNKB, NPM1, NR2E3, OR2W1, LMX1B, ZNHIT2, CAPG, ITGB1BP1, IPO7, CXCL2, CDC42EP1, APOF, MVB12B, NRG1, DDX28, L1CAM, ZNF783, IGF1R, NTRK2, TOX4, MPP3,
ZNHIT6, CYSLTR2, ZNF79, EPHX2, NAP1L1, PVR, ENDOU, INHBE, RBM34, ETV2, KLK13
